Organism: Homo sapiens
Source: Enrichr library LINCS L1000 Chem Pert
Set type: genes differentially expressed after treatment with a drug or compound
Resource: https://clue.io/

Up-regulated or higher (53):
POLR2J, C5, SLC30A10, PLXNB1, PLSCR4, ATP6V0C, WDR26, CRELD2, PLXNA1, ZNHIT6, SPPL2B, RASA1, CACNA1G, SLC38A6, RNASEH2A, SLC35E2A, RFX1, SLC22A5, NR0B2, ERC2, POP5, ZNF79, SNAPC3, CDC14B, SLC25A16,
SOD2, SLC22A1, ZXDC, GDI2, ABCA1, RIMS2, ABAT, ANKLE2, NMT1, SRGN, CIB2, IFNA2, ABCC3, SSTR3, ZNHIT2, PLSCR2, SLC38A7, NR0B1, SRC, EHD1, PLXDC1, ZNF783, POLR3F, C11ORF48, ABCA6,
SLC29A1, ATN1, SRPK3

Down-regulated or lower (33):
- ALDH7A1 (aldehyde dehydrogenase 7 family member A1)
- APBA1 (amyloid beta precursor protein binding family A member 1)
- ARIH1 (ariadne RBR E3 ubiquitin protein ligase 1)
- ATP1B1 (ATPase Na+/K+ transporting subunit beta 1)
- BMP10 (bone morphogenetic protein 10)
- C1orf35 (chromosome 1 open reading frame 35)
- CBLB (Cbl proto-oncogene B)
- CDC14A (cell division cycle 14A)
- CDK10 (cyclin dependent kinase 10)
- CEP85 (centrosomal protein 85)
- CLDN15 (claudin 15)
- CSGALNACT2 (chondroitin sulfate N-acetylgalactosaminyltransferase 2)
- CYP51A1 (cytochrome P450 family 51 subfamily A member 1)
- DDX19A (DEAD-box helicase 19A)
- DICER1 (dicer 1, ribonuclease III)
- DMWD (DM1 locus, WD repeat containing)
- DNAJC6 (DnaJ heat shock protein family (Hsp40) member C6)
- EPOR (erythropoietin receptor)
- GATA3 (GATA binding protein 3)
- GNA15 (G protein subunit alpha 15)
- HUNK (hormonally up-regulated Neu-associated kinase)
- HUS1 (HUS1 checkpoint clamp component)
- KIAA0509
- KLHL22 (kelch like family member 22)
- LINC01565 (long independently transcribed non-coding RNA 1565)
- MAPKBP1 (mitogen-activated protein kinase binding protein 1)
- MTCL1 (microtubule crosslinking factor 1)
- PIGF (phosphatidylinositol glycan anchor biosynthesis class F)
- RADX (RPA1 related single stranded DNA binding protein, X-linked)
- SLC14A2 (solute carrier family 14 member 2)
- SLC25A13 (solute carrier family 25 member 13)
- TCF12 (transcription factor 12)
- ZNF132 (zinc finger protein 132)

Gene set: CPC019 A375 6H-BRD-K32238524-10.0
